Lopinavir_KATO III
Homo sapiens, Harmonizome dataset Tahoe Therapeutics Tahoe 100M Perturbation Atlas

Lopinavir perturbation in KATO III cell line (Tahoe Therapeutics)

Set type: drug perturbation
Association: gene-drug perturbation associations by differential expression of gene following drug perturbation
Measurement: gene expression by RNA-seq

Increased expression (100):
- FGFR2 (fibroblast growth factor receptor 2)
- MYH9 (myosin heavy chain 9)
- HSPA5 (heat shock protein family A (Hsp70) member 5)
- GFPT1 (glutamine--fructose-6-phosphate transaminase 1)
- HYOU1 (hypoxia up-regulated 1)
- PPP1R15A (protein phosphatase 1 regulatory subunit 15A)
- FNDC3B (fibronectin type III domain containing 3B)
- SPTBN1 (spectrin beta, non-erythrocytic 1)
- DSPP (dentin sialophosphoprotein)
- LMO7 (LIM domain 7)
- ARHGAP32 (Rho GTPase activating protein 32)
- PLEC (plectin)
- AHNAK (AHNAK nucleoprotein)
- PMM2 (phosphomannomutase 2)
- NFE2L1 (NFE2 like bZIP transcription factor 1)
- GOLGB1 (golgin B1)
- KDM3A (lysine demethylase 3A)
- GOLGA4 (golgin A4)
- IARS1 (isoleucyl-tRNA synthetase 1)
- CLTC (clathrin heavy chain)
- AGAP1 (ArfGAP with GTPase domain, ankyrin repeat and PH domain 1)
- ZFAND3 (zinc finger AN1-type containing 3)
- SLC7A11 (solute carrier family 7 member 11)
- SEC31A (SEC31 homolog A, COPII component)
- KLHL29 (kelch like family member 29)
- ZCCHC7 (zinc finger CCHC-type containing 7)
- MBNL2 (muscleblind like splicing regulator 2)
- HM13 (histocompatibility minor 13)
- MORF4L2 (mortality factor 4 like 2)
- SEL1L (SEL1L adaptor subunit of SYVN1 ubiquitin ligase)
- PTPRN2 (protein tyrosine phosphatase receptor type N2)
- HUWE1 (HECT, UBA and WWE domain containing E3 ubiquitin protein ligase 1)
- KRT17 (keratin 17)
- HSP90AB1 (heat shock protein 90 alpha family class B member 1)
- SRPRA (SRP receptor subunit alpha)
- BTBD9 (BTB domain containing 9)
- GOLGA3 (golgin A3)
- TM9SF3 (transmembrane 9 superfamily member 3)
- AKAP9 (A-kinase anchoring protein 9)
- TMF1 (TATA element modulatory factor 1)
- ANKRD11 (ankyrin repeat domain 11)
- LRPPRC (leucine rich pentatricopeptide repeat containing)
- RAD21 (RAD21 cohesin complex component)
- COG5 (component of oligomeric golgi complex 5)
- SPTAN1 (spectrin alpha, non-erythrocytic 1)
- EXT1 (exostosin glycosyltransferase 1)
- FNIP1 (folliculin interacting protein 1)
- MON2 (MON2 regulator of endosome-to-Golgi trafficking)
- HSP90B1 (heat shock protein 90 beta family member 1)
- ATXN1 (ataxin 1)
- HKDC1 (hexokinase domain containing 1)
- OGT (O-linked N-acetylglucosamine (GlcNAc) transferase)
- CTNNA1 (catenin alpha 1)
- OSBPL10 (oxysterol binding protein like 10)
- PHF3 (PHD finger protein 3)
- COPA (coat protein complex I subunit alpha)
- KMT2C (lysine methyltransferase 2C)
- MYO5B (myosin VB)
- CDK13 (cyclin dependent kinase 13)
- DNAJC3 (DnaJ heat shock protein family (Hsp40) member C3)
- RPL3 (ribosomal protein L3)
- UBR5 (ubiquitin protein ligase E3 component n-recognin 5)
- TNKS (tankyrase)
- SND1 (staphylococcal nuclease and tudor domain containing 1)
- NDEL1 (nudE neurodevelopment protein 1 like 1)
- PIP5K1B (phosphatidylinositol-4-phosphate 5-kinase type 1 beta)
- NUMA1 (nuclear mitotic apparatus protein 1)
- EIF4A2 (eukaryotic translation initiation factor 4A2)
- ARCN1 (archain 1 coat protein complex I subunit delta)
- PHC3 (polyhomeotic homolog 3)
- HDLBP (high density lipoprotein binding protein)
- PREPL (prolyl endopeptidase like)
- SUN1 (Sad1 and UNC84 domain containing 1)
- EEF1A1 (eukaryotic translation elongation factor 1 alpha 1)
- AFDN (afadin, adherens junction formation factor)
- SRP54 (signal recognition particle 54)
- ESRP1 (epithelial splicing regulatory protein 1)
- ERRFI1 (ERBB receptor feedback inhibitor 1)
- TBC1D22A (TBC1 domain family member 22A)
- SET (SET nuclear proto-oncogene)
- SEC24D (SEC24 homolog D, COPII component)
- PGM3 (phosphoglucomutase 3)
- EIF4B (eukaryotic translation initiation factor 4B)
- TPM3 (tropomyosin 3)
- SPAG9 (sperm associated antigen 9)
- NPM1 (nucleophosmin 1)
- SCFD1 (sec1 family domain containing 1)
- TFG (trafficking from ER to golgi regulator)
- FAM13A (family with sequence similarity 13 member A)
- SEC61A1 (SEC61 translocon subunit alpha 1)
- KDM6A (lysine demethylase 6A)
- DDX6 (DEAD-box helicase 6)
- AUH (AU RNA binding methylglutaconyl-CoA hydratase)
- RPL4 (ribosomal protein L4)
- GAK (cyclin G associated kinase)
- USP9X (ubiquitin specific peptidase 9 X-linked)
- EPB41 (erythrocyte membrane protein band 4.1)
- DSCAM (DS cell adhesion molecule)
- ARFGEF1 (ARF guanine nucleotide exchange factor 1)
- SETD5 (SET domain containing 5)

Decreased expression (100):
- GAPDH (glyceraldehyde-3-phosphate dehydrogenase)
- TMSB10 (thymosin beta 10)
- HSP90AA1 (heat shock protein 90 alpha family class A member 1)
- B2M (beta-2-microglobulin)
- RPL35A (ribosomal protein L35a)
- FTL (ferritin light chain)
- RPS19 (ribosomal protein S19)
- RPS6 (ribosomal protein S6)
- GPRC5A (G protein-coupled receptor class C group 5 member A)
- IFI27 (interferon alpha inducible protein 27)
- S100A10 (S100 calcium binding protein A10)
- RPL23 (ribosomal protein L23)
- RPLP1 (ribosomal protein lateral stalk subunit P1)
- PPDPF (pancreatic progenitor cell differentiation and proliferation factor)
- PTMA (prothymosin alpha)
- RPS21 (ribosomal protein S21)
- TPT1 (tumor protein, translationally-controlled 1)
- RPS8 (ribosomal protein S8)
- POTEF (POTE ankyrin domain family member F)
- CLDN4 (claudin 4)
- S100A6 (S100 calcium binding protein A6)
- NDRG1 (N-myc downstream regulated 1)
- LOC102724023 (glutamine amidotransferase class 1 domain containing 3B)
- YWHAB (tyrosine 3-monooxygenase/tryptophan 5-monooxygenase activation protein beta)
- TOP2A (DNA topoisomerase II alpha)
- S100A9 (S100 calcium binding protein A9)
- S100P (S100 calcium binding protein P)
- S100A11 (S100 calcium binding protein A11)
- RPL12 (ribosomal protein L12)
- RPL19 (ribosomal protein L19)
- GSTP1 (glutathione S-transferase pi 1)
- HLA-A (major histocompatibility complex, class I, A)
- MUC1 (mucin 1, cell surface associated)
- CEACAM5 (CEA cell adhesion molecule 5)
- ANXA2 (annexin A2)
- EMP1 (epithelial membrane protein 1)
- RPL34 (ribosomal protein L34)
- HMGA1 (high mobility group AT-hook 1)
- CLDN7 (claudin 7)
- RPL32 (ribosomal protein L32)
- EPCAM (epithelial cell adhesion molecule)
- COXFA4 (cytochrome c oxidase associated subunit FA4)
- TUBB4B (tubulin beta 4B class IVb)
- PKM (pyruvate kinase M1/2)
- RPL28 (ribosomal protein L28)
- EIF1 (eukaryotic translation initiation factor 1)
- RPLP2 (ribosomal protein lateral stalk subunit P2)
- KRT19 (keratin 19)
- ACTN4 (actinin alpha 4)
- ACTG1 (actin gamma 1)
- RPL9 (ribosomal protein L9)
- RPS3 (ribosomal protein S3)
- RPS25 (ribosomal protein S25)
- PABPC1 (poly(A) binding protein cytoplasmic 1)
- RPS29 (ribosomal protein S29)
- IFI6 (interferon alpha inducible protein 6)
- RPS11 (ribosomal protein S11)
- SERPINB1 (serpin family B member 1)
- RPS16 (ribosomal protein S16)
- LCN2 (lipocalin 2)
- RPL11 (ribosomal protein L11)
- PFN1 (profilin 1)
- CST3 (cystatin C)
- HLA-B (major histocompatibility complex, class I, B)
- RPL35 (ribosomal protein L35)
- RPL38 (ribosomal protein L38)
- MDK (midkine)
- EGR1 (early growth response 1)
- UQCRB (ubiquinol-cytochrome c reductase binding protein)
- RPL37A (ribosomal protein L37a)
- CHCHD2 (coiled-coil-helix-coiled-coil-helix domain containing 2)
- IFITM3 (interferon induced transmembrane protein 3)
- GPX2 (glutathione peroxidase 2)
- TFF2 (trefoil factor 2)
- RPS27 (ribosomal protein S27)
- LIMA1 (LIM domain and actin binding 1)
- RPLP0 (ribosomal protein lateral stalk subunit P0)
- RPL36 (ribosomal protein L36)
- CDK2AP2 (cyclin dependent kinase 2 associated protein 2)
- TMBIM6 (transmembrane BAX inhibitor motif containing 6)
- ATP5F1E (ATP synthase F1 subunit epsilon)
- CBX3 (chromobox 3)
- SLC25A5 (solute carrier family 25 member 5)
- CALR (calreticulin)
- ATF5 (activating transcription factor 5)
- RPL27 (ribosomal protein L27)
- TM4SF1 (transmembrane 4 L six family member 1)
- RPL26 (ribosomal protein L26)
- LOC112694756 (uncharaterized LOC112694756)
- LMNA (lamin A/C)
- RPS14 (ribosomal protein S14)
- ID1 (inhibitor of DNA binding 1)
- GMDS (GDP-mannose 4,6-dehydratase)
- NUCKS1 (nuclear casein kinase and cyclin dependent kinase substrate 1)
- DEK (DEK proto-oncogene)
- CALM1 (calmodulin 1)
- COX4I1 (cytochrome c oxidase subunit 4I1)
- RPL31 (ribosomal protein L31)
- EZR (ezrin)
- C6orf132 (chromosome 6 open reading frame 132)
